Organism: Homo sapiens
Source: Enrichr library Drug Perturbations from GEO
Set type: genes differentially expressed after treatment with a drug or compound
Resource: http://www.ncbi.nlm.nih.gov/geo/

Up-regulated or higher (281):
EPAS1, ALDH3A1, CFL1, LOC440434, RPLP2, ACADVL, PLIN2, PFN1, TBCA, TPT1, SNRPF, MTCH1, PGM1, ANXA1, GAPDH, RPL27, HNRNPH1, AMIGO2, MGAT4B, LXN, PKM, YWHAE, HPCAL1, ACO1, HMOX1,
ID3, MIR1244-3, VIM, SLC25A16, SEPTIN2, LASP1, SYPL1, NPIPA1, HMGN3, ACTR3, EIF4G2, PPIA, YWHAQ, FADS1, HNRNPA1P10, FADS2, CCT6A, SIGMAR1, PPP1CC, PODXL, MAPK6, RAN, ITM2B, PCNA, EIF2AK1,
GPX4, CAT, TAF9, NPTN, SLC22A5, RPS4Y1, EIF1, ECH1, TRIM28, POR, COTL1, TM9SF2, RSL24D1, TXNRD1, PGD, NDUFB1, ZMIZ1, SNRPB2, SRP9, RPS13, BTF3, DBI, SRGN, HSPE1, SLC25A3,
ABCG2, ATP5MC3, GCSHP5, YWHAZ, KDELR2, DPYSL2, ATXN10, TRIM16, HMGN1, CA12, ETFA, ABCC1, ACTG1, SPCS1, CYB5R3, SNRPB, GDE1, RHOA, IRAK1, PTGES, SCD, ACOT13, CHMP2B, RPS2, C1QBP,
MGST3, DLC1, CDC25B, IMPA2, PSMA4, AKR1C3, HSPA8, SPR, FKSG49, EEF1A1P9, RPL39, SLC25A1, CCT2, FDFT1, PLPP2, TSC22D1, COL4A2, TUBA1C, KPNA2, PFN2, ACAA2, LBR, ITGA3, ANXA10, FTL,
TKT, KRT7, RPS29, TNFRSF21, MAT2A, PGRMC1, POMP, TSKU, NUCLEOLIN, TMEM230, CNIH1, ITGAV, RPL26, RPS27, UQCRH, NBPF10, ASPH, RPLP0, LOC399491, SERPINE1, DYNLL1, S100A11, ACLY, FN1, NAP1L1,
KLF10, COL4A1, CAV1, LAPTM4A, PTMAP5, UBR4, EEF1A1, RRAGA, CALM2, FA2H, LGALS3BP, COL6A1, RPL7, FKBP1A, ALDH3B1, VDAC1, PEPD, UQCR10, B4GALT5, TMEM14B, PFKP, MOSPD1, RPL24, HIF1A, SCAMP3,
OPHN1, RPS24, TRMT112, GABRE, PGK1, BEX3, ALDH1A1, CRISPLD2, BLVRB, ZNF207, UBC, NBPF15, MRPL24, B2M, ACTN4, NDUFB6, YWHAH, RAC1, SQLE, ADGRG1, ERF, ANGPTL4, NBPF14, RTRAF, GALNT2,
PDLIM1, PTPRO, PPIF, VKORC1, ATP5PB, RPS14, DHX15, AKR1C2, CANX, SOD1, CLIC1, EFHD2, ANXA5, RPL7A, HUWE1, PSMB1, LSM8, FABP5, SHC1, H2AZ1, CALR, DUS1L, AKR1C1, CCT4, AKR1B10,
AKR1B1, RPL11, SFN, RPL22, RAD23B, RNPEP, TUBB3, DYNLRB1, CAPRIN1, EPHX1, POLR3K, RPL21, SQOR, FTH1P5, CEBPB, CRELD2, PTGES3, RPS23, CDK5RAP3, RTN4, ZNF146, RPL18, APOC1, PABPC3, RPS3A,
PHLDA1, RHOF, PSMA3, MORF4L2, DCBLD2, PHB2, PHC2, SQSTM1, CAPN2, WSB2, PCLAF, LDHA, RPS27A, HSPD1, RPS11, RPSA, EIF4A3, UQCRB, SDCBP, DDX5, PDK4, CAVIN1, TMEM147, DAP3, TNFRSF1A,
RPS3, CIAO2B, OAZ1, CSTB, SELENOT, RPL27A

Down-regulated or lower (319):
MTHFD1, CUTA, PRDX6, COX6B1, TMEM109, EMP3, P4HB, NETO2, CHCHD2, AVPI1, CKS2, MIF, CRYZ, UQCRFS1, FKBP2, SSRP1, TMSB10, PSMD1, STAT3, TCEA1, MLH1, MT1X, ERP29, AARS1, MRPL49,
PARL, IER3, STARD7, SNRPD2, TPM1, RPS27L, RAB5C, GLRX5, RPL28, GPRC5A, ARMCX6, AATF, MT1G, EIF3E, NDUFA1, MLEC, RPL5, NME4, RBCK1, COL5A1, EIF3I, KIF18B, DDX10, MT2A, ATP5F1C,
ACTB, TUFM, LAMP1, SLC7A5, CCNB2, PSMC1, TRIAP1, VTI1B, NIT2, PYGB, RPL19, RPN2, SDHA, RPL10A, ADIPOR2, NXN, COQ9, BCAP31, GNAS, IARS2, BZW2, TCP1, MT1HL1, RNH1, PSMD4,
PA2G4, NOL11, LRRC59, ISOC2, GABARAP, RPL23, UBE2C, RPS19, YARS1, GNG12, RPL13, GBA1LP, HMGN2, TOMM70, HINT1, BSCL2, CCND3, CD24, GPI, NNMT, RUVBL2, FAU, SRSF2, MGRN1, TNS3,
CLTC, EIF3K, TMEM223, ACTN1, RRAS, SNRNP25, RPL18AP3, UCHL1, ZWINT, NME1, BANF1, ILK, HSPB1, SF3B2, SLC38A10, ARL2, RPL37A, NPC2, RGS2, KRT18, RHOC, ST3GAL5, DENR, POLR2L, TALDO1,
NDUFA13, RPL34, VAT1, MXRA7, FTSJ3, NDUFB2, DCTPP1, NUP107, ALDOA, DKK1, MRTO4, NDUFAB1, FOXM1, MRPL23, ANXA2, CDK4, RAI14, DIABLO, AHCY, PABPC4, TUBA4A, MTIF2, ATP5F1B, BASP1, UQCRQ,
NQO1, UBA52, MT1F, EEF2, SFPQ, UBE2E1, RPL36, AP2B1, LDHB, RAB13, GPX1, IER2, EEF1G, GSTO1, TAF10, PRMT5, GALNT14, UBA1, RPL13A, H4C3, RPL15, SND1, PES1, RPS16, ATP5PD,
CTSB, PRR11, PSMA6, UBL4A, ATIC, U2AF1, CCNB1, CDIPT, GLO1, TMSB4X, UBE2S, RPL8, RPL12, TARS1, RPL4, EMC8, COX6A1, MCM5, RPL32, CCT3, PUF60, TRAP1, NRDC, GARS1, LGALS1,
GRHPR, CXCL1, MEA1, TIMP1, CD320, RACK1, CSNK2B, PSMA1, METTL17, IGFBP4, RPS12, CSRP1, CCDC47, PFDN5, NOP53, NDUFS3, FIBP, PITPNB, SLC25A5, ANXA4, RIC8A, BUD23, PTTG1, BIRC2, S100A4,
RPL30, RPLP1, MAP3K14, DNAJC7, GTF3A, PSMC5, NACA, NME1-NME2, KRT81, AURKAIP1, VAPA, CCT7, EIF4A1, CTDNEP1, PLK1, FZD2, PARK7, LAS1L, PSMD14, TNPO1, PALLD, DRG1, TMED9, TUBA1A, APEX1,
BABAM2, MT1H, RPL41, FOSL1, POLR2J2, RPL36A, TECR, AP2S1, RPL17, SRPRB, STRA13, PTBP1, AP2M1, ARPC1A, PTMA, IARS1, CYBA, ATP6AP1, EIF3G, CD99, TGFBI, ADAR, DCXR, HSD17B10, TMED3,
EIF6, PRPF19, NDUFV2, PSMB3, PPP1R14B, TRIP13, RPS17, PARN, TUBB, NAT10, LGALS3, TAX1BP3, VDAC2, H3-3B, SSR2, COASY, USP11, LTA4H, CSGALNACT1, MLPH, QARS, MCM2, EFEMP1, CDC20, ALCAM,
PABPC1, ATP5MC1, G6PD, RPL29, RPL3, RPS15A, PON3, MORC4, MRPS35, S100A10, ELOB, COX7A2, MAGED1, ZNF706, RBBP7, POLR2G, ANXA8, RPL9, RARS1

Gene list: rosiglitazone DB00412 human GSE7035 sample 2810
Study: GSE7035
